Set: Recent Ifn-Il-6-Cebp Linked Severity GSE129270 1
Species: Homo sapiens
Database: Enrichr library RNAseq Automatic GEO Signatures Human
Study: GSE129270
Set type: genes differentially expressed between conditions of a GEO RNA-seq study

Up-regulated or higher (250):
AC002398.9, ACP2, ADAP2, ADAR, ADPRS, AGPAT3, AGRN, ANGPTL6, ANXA2, ANXA5, AP2S1, APOL2, APOL3, ARHGAP22, ARHGAP24, ARHGEF10L, ATOX1, BACC1, BAG1, BAG3, BIRC3, BLOC1S2, BST2, CAPN2, CASP1,
CASP7, CBR1, CCL3, CCL4, CCL4L2, CCR5, CD22, CD74, CD83, CES1, CHMP5, CIMAP1B, CMPK2, CMTR1, CNDP2, CNP, COL6A2, COMMD9, COXFA4L3, CSF1R, CTC-487M23.8, CTSH, CTSZ, CXCL10, CXorf38,
CYFIP1, CYP27B1, DAGLA, DDX60, DESI1, DHX58, DKK2, DLL1, DNAJB5, DPYSL2, DTX3L, DUSP2, EBI3, EFHD2, EGR2, EHBP1L1, EHD4, EIF1AXP1, EIF2AK2, ELOA, EMP1, ENPP2, EOGT, EPB41L3, EPHB2,
EPOP, EPSTI1, FBXO6, FPR3, G0S2, GBP1, GNB4, GNGT2, GPR84, HCK, HELZ2, HERC5, HERC6, HESX1, HLA-B, HNMT, HSD11B1, HTR7, IFI35, IFI44, IFI44L, IFI6, IFIH1, IFIT1, IFIT2,
IFIT3, IFIT5, IFITM1, IKBKE, IL17RA, IL27RA, IRF7, IRF9, ISG15, ITGB2, KCNN4, KCTD12, LAP3, LGALS2, LGALS3BP, LGALS9, LILRA1, LILRB1, LILRB2, LIMA1, LONP1, LY6E, MCOLN2, MFSD2A, MICAL1,
MOV10, MRAS, MREG, MS4A7, MSC, MTHFD1L, MX1, MX2, MYDGF, MYOF, NADK, NAMPT, NAPA, NBN, NCS1, NFKB1, NFKBIE, NMB, NQO1, NUP62, OAS1, OAS2, OAS3, OASL, OGFR,
OPTN, PARP10, PARP12, PARP14, PARP9, PEA15, PI4K2A, PID1, PIM3, PIR, PLEC, PLEKHO1, PNPT1, PRELID1, PRKAG2, PSD3, PSMA6, PSMB8, PSMB9, PSMC2, PSMC4, PSMD7, PSME1, PSME2, PTGER4,
RAB39A, RASA4B, RASSF4, RBCK1, RBM47, RELB, RGL1, RIGI, RNF144B, RNF19B, RNF31, RSAD2, RTCB, RTN1, RTP4, S100A10, SAMD9, SAMD9L, SCIN, SCPEP1, SECTM1, SHFL, SHISA5, SIGLEC1, SLAMF7,
SLC25A19, SNX2, SP100, SP110, SPATS2L, SPR, SQOR, SRXN1, STAC3, STAT1, STAT2, SYT17, TAP1, TAP2, TASL, TBC1D1, TDRD7, TFEB, TFPI2, TIFAB, TLR8, TNFAIP2, TNFAIP3, TNFSF10, TNFSF13B,
TNIP3, TNS3, TOR3A, TRAF3, TREX1, TRIM21, TRIM22, TRIM25, TRIM36, TRIM69, TXN, TXNRD1, TYMP, UBE2E2, UBE2L6, UCHL1, UFSP2, UNC93B1, USP18, USP41P, VOPP1, YRDC, ZC3H12D, ZNF366, ZNG1B

Down-regulated or lower (250):
CSMD2, PPP2R2B, RP1-130L23.1, RP11-701H24.9, ZNF506, TFDP2, DPY19L3, SYPL1, ERV3-1, ZNF521, MN1, CCNI, VXN, SH3GL1P1, STARD9, IMPG2, ERMP1, NBPF1, TMEM65, XDH, XKR6, KLF12, FUT2, DTWD1, GS1-165B14.2,
PCBP2, CROCCP3, MAGED4, MAP2K4P1, RUFY2, RNF125, PLCB2, DGKE, BRWD1, SESN3, CEP68, GPRASP3, MROH8, LRRC37BP1, HNRNPA1P40, HGSNAT, SEPTIN14P19, TTBK2, SLC12A2, EFHC1, GJA9, ULK2, HS3ST2, MXD4, SEC24B,
SACM1L, MARCHF8, KLRB1, ZDHHC17, PRDM14, ALK, ZNF280D, ZDHHC21, RAB27A, MCC, XYLT1, TMEM92, RP11-927P21.7, CFAP299, PRUNE2, POM121L7P, SPATA4, PTPN4, SSBP2, PZP, AC087163.2, AGXT, HIF1AN, ERG, COL11A2,
CYP2D6, KIF27, RAB9B, ZNF862, CACNB4, PREPL, C17orf67, TOX, TPTE2P5, PFN1P4, ANXA8L1, ZNF644, CNIH3, MSI2, SUGT1P3, ANO8, ALOX12P2, ARHGEF17, FNDC9, EMX2, CCDC183, ANKAR, CHEK2P2, FAM91A3P, CEP85L,
AC079807.3, RP11-927P21.12, RPGRIP1, PRORSD1P, ZMAT3, PCSK1, DPY19L4, TMEM221, ANOS1, ADGRL2, NEK1, SLCO1A2, ZNF431, RBKS, RP4-682C21.2, AC010970.2, ZNF660, NCOA1, BIVM, TAS2R3, RNPC3, ZSCAN16, HGF, RP11-1074O12.1, STPG4,
CACNA1C, GOLGA8J, KCND3, MARCHF6, WDR93, RP11-2J18.1, MTND1P9, GNG3, TXLNGY, MSL2, RNF139, PCDHGA8, ZNF529, MAML3, IKZF2, FBN1, ADCY10P1, FAM13B, DCUN1D4, CDH6, TMEM117, RPS15AP6, FBXO30, ZNF704, AC002400.1,
BRD10, RPL7AP2, CDH12, RPL7L1P10, RCOR3, DISP1, RP11-574E24.3, ATP6V1G1P7, DNAH14, IFNAR2, KLRK1, CD28, FBXL17, NDST3, SCN9A, SPIRE2, MSANTD2, ZCCHC14, ATOSA, RP11-616K22.1, CENPUP2, RBM14-RBM4, NOG, RIPPLY3, KMT5B,
IFT81, TXNDC16, KCNMB4, ANKRD50, NLRC3, ERBB3, DIP2A, RP1L1, RP11-3K24.3, CCDC73, AC010547.9, TRAPPC6B, KDM3A, RP11-317B17.4, TRMT9B, RP11-648O15.1, RYR3, CBFA2T3, CASD1, THSD1, RP11-737O24.3, PPM1L, KAT6B, ODF2L, DAPK1,
CMTM4, NYNRIN, TRIM52, GNAI1, HPS4, VN1R42P, TTC28, SLC2A11, FAM47E, AC074141.3, AGAP1, RP4-620E11.4, PRSS51, PAN3, MUC20, NBPF11, ZSCAN30, AC138517.6, FBXL4, MON2, OR2A1, MAP3K12, KLK11, ZNF484, DOP1A,
MAP4K5, CFAP44, DPY19L2, AC007790.4, RPH3A, C6orf163, ANKRD18B, CCDC136, TSGA10, PGBD2, PRKACB, STOX1, MBTD1, TULP4, RP11-618P13.1, PTGR3, ZNF540, ANKDD1B, KIF28P, RALGPS2, PHACTR3, GAB1, ZNF425, NPEPPS, DNM1P46
